Silenced gene: DNMT3L
Species: Homo sapiens
Database: CM4AI KOLF21J CRISPRi Gene Perturbation Atlas, Harmonizome

Up-regulated genes (239):
DLX2, CTAGE4, RRAD, GET3, ASB6, C10orf90, BST2, GPR12, SMIM17, FBXO39, PIK3C2G, GNGT2, GJB3, SIX6, SP7, LRRC72, MED6, HPF1, TMPPE, LY6S, CYP2B6, ACVRL1, PAX8, MOB1B, GDF6,
ALS2CL, OCSTAMP, PRKG2, EZHIP, CTRC, LCN12, CTSF, ACKR3, MLNR, PNMA5, ACAA2, RBFOX2, CHST7, NDUFS1, CAMK2B, GEMIN2, MYO19, NDE1, SMIM34, EBLN1, NLRP6, TBC1D3B, LRRC31, CFB, PCDHGB3,
OR1B1, BLNK, BEGAIN, DUSP10, SERINC5, SHC1, IFNE, ANKRD30A, PDE6A, SGO1, GALK2, NTRK1, HMGB3, GRTP1, GPRC6A, CSF3R, TOP2A, DERPC, TEX26, SULT2A1, TSHR, SMIM5, TCF21, DEFB106B, GGTA1,
GARS1, ZNF221, TF, CCDC9, CD33, OR5A1, FABP12, ATPSCKMT, KLHL6, TEX101, TMEM139, JAG2, SRXN1, GFRAL, NAV3, OR52A5, UBN1, LOC122526780, SOX1, PDC, UGT1A6, TMEM229A, HSD11B1, RASL11A, TBX6,
GPR62, SERPINB5, SLC17A6, PLEKHO1, ABRA, GALNTL5, C4orf36, TIMELESS, CUEDC1, CAPNS2, KCNJ1, MNX1, GIPC3, CFAP107, SELPLG, RAB6C, UAP1, NT5DC4, IFT74, MRPL49, EHF, MDFIC2, BAG1, CXCR6, POU4F1,
NPPB, C5orf46, C5orf52, SERPINE1, ZNF800, KCNN4, SP6, SLA2, ITGA3, ARCN1, FAM111A, ZMYND12, KNG1, KLHL27, APOC4, NOL4, RNF113B, PSD2, SPINK5, GAB1, GYPB, ZFP62, CEP295NL, NRAP, C7orf33,
ENAH, PROX2, ING4, SPMIP10, C11orf97, C3orf22, MYH13, C21orf140, GBX2, RNF133, PSMC1, QTRT2, PSORS1C2, CSRP1, LCOR, KLK3, H4C12, NAT16, F7, CLDN5, LRRC51, PLAG1, C9orf50, TMEM132E, MCHR1,
LUZP2, MSANTD1, HRCT1, IP6K3, RHAG, ZNF324B, ZC3H12D, ACO1, MIP, CLDN14, DAO, A1CF, IGSF22, LRRC10B, MRLN, TRA2A, SELP, TMPRSS13, DUOX1, TP53INP2, FCN3, RASSF10, ZNF648, ITGB5, TRIM55,
TRIM27, CFP, GLOD5, ADCY3, TSGA13, OR9Q1, CLIC2, IGFL2, TDRD6, PLEKHF2, ASIC4, CALML6, AVPR1A, SMPD1, KCNT1, TMPRSS12, LRCOL1, FBXO47, ANO3, XCL1, TEKT2, DUSP13B, VTN, FAM167A, OR2T8,
CSNK2A3, GART, FOXP4, WFDC9, RAI2, UBQLNL, UBE2O, C5AR2, SLFN12L, PSMD11, DRD2, IL5, GPR26, APOC2
